Organism: Homo sapiens
Source: Harmonizome dataset PerturbAtlas Signatures of Differentially Expressed Genes for Gene Perturbations
Set type: gene perturbation
Association: gene-gene perturbation associations by differential expression of gene A following perturbation of gene B
Measurement: gene expression by RNA-seq

Increased expression (100):
G6PD, GPX2, PANX2, UGDH, ME1, CEACAM5, TSPAN7, RAB15, AKR1B10, DDR2, PGD, NAMPT, NQO1, RAP1GAP, DOCK10, AKR1C3, ABCC2, FHOD1, AKR1C2, GPR37, DPP4, SLC22A31, UCHL1, WFS1, GCNT3,
B4GALNT1, SMIM14, COL9A3, SLC12A8, GCLM, AKR1C1, PADI4, HMOX1, NECAB3, TALDO1, JDP2, CXCL8, HIP1, ADGRF5, KCNV1, PRDX1, FECH, EGF, ELMO3, CACNA1H, SQLE, SCARB1, TXNRD1, SLC7A11, LRP8,
WNK2, SLC6A6, LGMN, TRIM54, MGST1, HMGCS1, ABCC3, ABCG2, ZBTB46, ABCA3, CTH, ALDH2, CDH5, OSGIN1, SLC47A2, CH25H, KCNQ3, SYTL2, ELF3, GFAP, FHL1, ASIC1, PNMA2, LOC102723996, GSR,
AKR1B15, NAPSA, NPR3, PIR, EXPH5, FAM178B, FDFT1, PRR15L, VSTM2L, SLC27A2, GATA2, TBC1D4, NUAK2, CASTOR2, TENT5C, MAP2, ALDH3A2, PCDH19, HSPA6, AQP3, ACOXL, CARMIL2, EPB41, KLHL36, ASPNAT

Decreased expression (100):
- ARHGAP30 (Rho GTPase activating protein 30)
- CCDC9B (coiled-coil domain containing 9B)
- SRPX (sushi repeat containing protein X-linked)
- PMEPA1 (prostate transmembrane protein, androgen induced 1)
- IGFBP7 (insulin like growth factor binding protein 7)
- ST3GAL1 (ST3 beta-galactoside alpha-2,3-sialyltransferase 1)
- TNC (tenascin C)
- NTNG1 (netrin G1)
- PRICKLE1 (prickle planar cell polarity protein 1)
- KLF13 (KLF transcription factor 13)
- WFDC2 (WAP four-disulfide core domain 2)
- WIPF1 (WAS/WASL interacting protein family member 1)
- EPHA3 (EPH receptor A3)
- NHS (NHS actin remodeling regulator)
- PDLIM7 (PDZ and LIM domain 7)
- GLIPR1 (GLI pathogenesis related 1)
- TRHDE (thyrotropin releasing hormone degrading enzyme)
- ZNF608 (zinc finger protein 608)
- RNF128 (ring finger protein 128)
- CPED1 (cadherin like and PC-esterase domain containing 1)
- UTS2 (urotensin 2)
- SOCS2 (suppressor of cytokine signaling 2)
- VIM (vimentin)
- ARL4C (ARF like GTPase 4C)
- CPEB4 (cytoplasmic polyadenylation element binding protein 4)
- PKP2 (plakophilin 2)
- DNER (delta/notch like EGF repeat containing)
- MGAT5B (alpha-1,6-mannosylglycoprotein 6-beta-N-acetylglucosaminyltransferase B)
- SMIM3 (small integral membrane protein 3)
- GBP1 (guanylate binding protein 1)
- MME (membrane metalloendopeptidase)
- TLN2 (talin 2)
- PLEK2 (pleckstrin 2)
- GAP43 (growth associated protein 43)
- TENM3 (teneurin transmembrane protein 3)
- PDE4B (phosphodiesterase 4B)
- UNC13D (unc-13 homolog D)
- S100A2 (S100 calcium binding protein A2)
- EPHA5 (EPH receptor A5)
- SPARC (secreted protein acidic and cysteine rich)
- PWWP3B (PWWP domain containing 3B)
- PADI3 (peptidyl arginine deiminase 3)
- CPA4 (carboxypeptidase A4)
- CAMK2N1 (calcium/calmodulin dependent protein kinase II inhibitor 1)
- DTX3 (deltex E3 ubiquitin ligase 3)
- TIAM2 (TIAM Rac1 associated GEF 2)
- XK (X-linked Kx blood group antigen, Kell and VPS13A binding protein)
- WNT9A (Wnt family member 9A)
- LTBP1 (latent transforming growth factor beta binding protein 1)
- UGT8 (UDP glycosyltransferase 8)
- SEMA6A (semaphorin 6A)
- MMP16 (matrix metallopeptidase 16)
- GJB2 (gap junction protein beta 2)
- IL23A (interleukin 23 subunit alpha)
- LUZP2 (leucine zipper protein 2)
- ANKMY2 (ankyrin repeat and MYND domain containing 2)
- CRPPA (CDP-L-ribitol pyrophosphorylase A)
- ME3 (malic enzyme 3)
- EPAS1 (endothelial PAS domain protein 1)
- SH3BGRL3 (SH3 domain binding glutamate rich protein like 3)
- ABCA1 (ATP binding cassette subfamily A member 1)
- ID3 (inhibitor of DNA binding 3)
- PDCD1LG2 (programmed cell death 1 ligand 2)
- DSE (dermatan sulfate epimerase)
- IFI27L2 (interferon alpha inducible protein 27 like 2)
- FLRT3 (fibronectin leucine rich transmembrane protein 3)
- APCDD1L (APC down-regulated 1 like)
- SCIN (scinderin)
- VILL (villin like)
- RUNX2 (RUNX family transcription factor 2)
- FOXJ1 (forkhead box J1)
- CAPRIN2 (caprin family member 2)
- GNG11 (G protein subunit gamma 11)
- HAS2 (hyaluronan synthase 2)
- NKAIN3 (sodium/potassium transporting ATPase interacting 3)
- PCDHGB7 (protocadherin gamma subfamily B, 7)
- CHST2 (carbohydrate sulfotransferase 2)
- CITED4 (Cbp/p300 interacting transactivator with ED-rich tail 4)
- PCDHGA11 (protocadherin gamma subfamily A, 11)
- ANKFN1 (ankyrin repeat and fibronectin type III domain containing 1)
- ASAP2 (ArfGAP with SH3 domain, ankyrin repeat and PH domain 2)
- ID1 (inhibitor of DNA binding 1)
- P2RY2 (purinergic receptor P2Y2)
- RASSF8 (Ras association domain family member 8)
- AZGP1 (alpha-2-glycoprotein 1, zinc-binding)
- E2F7 (E2F transcription factor 7)
- MECOM (MDS1 and EVI1 complex locus)
- SOX5 (SRY-box transcription factor 5)
- NDST3 (N-deacetylase and N-sulfotransferase 3)
- RGS1 (regulator of G protein signaling 1)
- SP140 (SP140 nuclear body protein)
- MILR1 (mast cell immunoglobulin like receptor 1)
- MASP1 (MBL associated serine protease 1)
- DYNLT3 (dynein light chain Tctex-type 3)
- PCDH1 (protocadherin 1)
- BNC2 (basonuclin zinc finger protein 2)
- ARL14 (ARF like GTPase 14)
- LINGO2 (leucine rich repeat and Ig domain containing 2)
- IL11 (interleukin 11)
- SIPA1L2 (signal induced proliferation associated 1 like 2)

Gene list: Perturb_6607_KO_KEAP1_ERP124775
KO perturbation targeting KEAP1 in H358 cell line (Study accession: ERP124775) (PerturbAtlas)
